Gene set: Pyrogallol
Species: Homo sapiens
Database: Enrichr library LINCS L1000 Chem Pert Consensus Sigs
Set type: genes differentially expressed after treatment with a drug or compound
Resource: https://maayanlab.cloud/sigcom-lincs/#/Download

Up-regulated or higher (246):
ABCC3, ACSL3, ADAMDEC1, ADCY9, ADGRE5, ADORA2B, AGR2, AKAP8L, AKR1B10, AKR1C1, AKR1C2, AKR1C3, AMIGO2, ANKRD10, ANKRD12, ANO3, AOC1, AOPEP, APOD, ARID5B, ARPP19, ARPP21, ATP2A3, ATP2B1, AVPI1,
BANK1, BCL3, BET1, BIK, BIN1, BIRC3, BLNK, BPHL, BRD4, C9, CA12, CALB1, CAPN2, CBS, CCDC47, CCL18, CCL20, CD19, CD79A, CD9, CEACAM6, CEACAM7, CGA, CHST15, CIAO3,
CLDN3, CLGN, COCH, COL2A1, COL4A3, COL4A5, COL4A6, CP, CPM, CPS1, CRK, CRYM, CTSB, CUL3, CXCL13, CYP1B1, CYP4F3, DBI, DEGS1, DLX2, DNAJA3, DNAJC7, DSP, ECM1, EEF1D,
EIF3H, EIF3L, ELF3, ENO3, ENTPD4, ETNPPL, EYA1, F13A1, FABP1, FARP1, FBN2, FBXW12, FCRL2, FTH1, FUCA1, FUT9, G3BP1, GAD1, GALNT1, GANAB, GDF15, GLB1L2, GPM6A, GPM6B, GPR88,
GPRC5A, GPSM2, GRB14, GRIA2, GRINA, GSE1, HAT1, HAUS2, HES1, HMGCS2, HMOX1, HOMER1, HOXC10, HPGD, IGFBP1, INTS6, ITGAV, JUP, KCNN4, KLF5, KRAS, KRT17, KRT20, KYNU, LAMP1,
LEFTY1, LIF, LOXL2, LPAR1, LSM14A, LUM, MEF2C, MFAP3L, MFHAS1, MICALL1, MOB4, MS4A1, MT1X, MYBPC1, MYO5C, NAT1, NAT2, NAXD, NDRG1, NEBL, NFATC3, NPY, NQO1, ODC1, PAX5,
PCCA, PCDH9, PCP4, PDE10A, PDGFRA, PDIA3, PENK, PERP, PGAM1, PID1, PLA2G7, PLD3, PLPPR1, POPDC3, POU2AF1, PSD3, PTP4A1, PTP4A2, PTPRO, PUF60, RAB20, RAB8A, RAD23B, RAMP1, RCN1,
RELB, RGS13, RHBDF1, RND3, RNF167, RRAS2, RUBCNL, S100A2, S100P, SAT1, SCD5, SCN3A, SCNN1A, SCRG1, SCUBE2, SEMA3C, SEMA4C, SFN, SH2B2, SH3BGRL, SIGLEC15, SIM2, SLC26A3, SLC38A1, SLC3A1,
SLC7A1, SLC7A11, SLC7A5, SMAD6, SNCA, SORBS3, SPINK1, SQOR, SQSTM1, SRC, SREBF1, SRRM2, SUN2, TBL1X, TCIM, TCL1A, TDP2, TIMM9, TIMP1, TM9SF3, TMEM45A, TNNT1, TNS3, TPD52, TPSAB1,
TPSB2, TRAF4, TRAF5, TRAPPC3, TSC22D1, TSPAN4, TUBA4A, TWIST1, TXNDC9, TXNRD1, UBE2G1, UGDH, UPK1A, VPREB3, YBX3, ZBTB18, ZNF160, ZNF264, ZNF586, ZNF587, ZNF91

Down-regulated or lower (248):
HMGCS1, RAPGEF5, LAP3, NDUFB6, CA9, HLA-DQA1, RASA1, APBB2, SAMSN1, PCNA, PTGER3, LAMA4, SORL1, CAVIN3, TPPP3, FABP4, PLEK2, AIDA, FABP7, IFI16, IGLL1, LAT2, SLC16A2, TAL1, ALDH1A1,
IFI27, FABP5, LSM5, HOPX, COL15A1, ESM1, TDP1, FMO2, KRT13, POSTN, EHBP1, DHCR24, SLC22A4, TRIB2, LASP1, RAB11FIP2, SFRP4, ADGRL2, TNFSF4, SPRR3, B3GALNT1, EXTL2, RGCC, KLHL3, PALMD,
ARHGDIB, EMCN, BEX3, EMX2, MFAP4, BTN3A1, CD36, RARRES2, MGLL, LXN, HSPA6, PLSCR4, SPARCL1, FAM111A, SNX10, COQ8A, ADH1B, MUC16, HCLS1, AKR7A2, BEX4, JAK2, FOXN3, SELL, NOTCH4,
GOLGA8H, MACF1, EFEMP2, CAMK2N1, HLA-F, RPS26, HBB, MGST3, CDH5, SMARCA1, NES, KLK7, DYRK3, SPARC, ST6GALNAC2, AHR, ASPM, ZNF83, NHERF1, SFRP1, PRKCH, ARHGEF3, CXCL12, DPYD, SELENBP1,
CETN2, ENPEP, RSAD2, CALD1, PODXL, ARMCX2, RNF128, RGS5, CD53, THBS2, GPC3, CFI, CXCL10, STIMATE, RNASE6, LTA4H, STK10, A2M, DEPP1, IFI44, LAMP3, GNAS, TRIM22, STK17A, DCTN4,
S100A10, RASIP1, MXRA5, NELL2, GBP1, ASPN, ALDH9A1, CCK, NREP, EAPP, BEX1, SMYD2, SRPX, CD93, ATP10D, MX1, FAM117A, SAMHD1, CXCL11, VASH1, PRMT2, TAF9B, AFF1, RHOBTB1, AEBP1,
ARHGEF40, SUMO3, PER3, CDKN2C, NEK7, BTN3A3, MEIS1, FABP6, CPB1, RET, MATN2, GTPBP8, KLK8, PSMB9, VWF, TPX2, ST3GAL6, GIMAP6, GSTA1, ADGRL4, FBXL5, GBP2, KIF1B, PLXDC1, SERPINF1,
IL11RA, CD40, LPAR6, MNDA, F2RL1, ADA2, ADGRF5, TNFSF10, LYPLA1, CXADR, ITM2A, KCTD14, ADIPOQ, PLXNC1, MYH10, MCAM, HLA-B, OAT, GMFG, CXCL2, SYNPO, RBP1, NR3C1, TMEM230, PRDX2,
STXBP6, BBOX1, IVNS1ABP, ARMCX1, TARBP1, KCTD12, CLDND1, STAP2, EGFL6, PLK2, LDB2, FTO, MYO1B, DNMT3A, SLC6A14, PTGER4, ABHD6, LIMA1, RAB25, ITGA4, MFAP2, AOC3, PAK1, RALB, COBL,
PDZD2, THBD, MGP, ATP6V1D, HSP90AA1, OLFML3, EXOC5, PLS3, PSIP1, HEBP2, C3, TFF1, PTTG1IP, STX3, KLHL21, ATP2B4, MAGEA4, FOCAD, LMO2, GALC, KRT19, TIMP3, CDH1
